SEPTIN7
Homo sapiens, CM4AI KOLF21J CRISPRi Gene Perturbation Atlas, Harmonizome

Up-regulated genes (595):
ABHD17A ABHD3 ABI3 ACO1 ACRBP ACSL3 ACSM1 ACSM6 ACTC1 ADA2 ADAM20 ADAM23 ADAMTS18 ADCK1 ADORA2B AGBL4 AGPAT1 AHCYL2 AICDA ALAS2 ALDH18A1 ALDH1A1 ALOXE3 ANAPC16 AP3M2
APBB1IP APELA APEX2 APOH APOLTP APPL2 AQP7 ARFGEF2 ARHGDIG ARID5B ASB14 ASCL2 ASCL3 ASGR2 ASXL1 ATAD2B ATP6V0A2 ATPAF1 ATRNL1 ATXN2 ATXN2L AZIN2 B4GALNT2 BAZ2B BCL10
BEND2 BHMT2 BICDL1 BORCS8 BRMS1 BRPF1 BSN BTNL2 C17orf107 C1GALT1C1 C1orf105 C1QTNF6 C2CD4C C8orf48 C9orf40 CACNG2 CAGE1 CAPS CCDC159 CCDC194 CCN3 CCNJ CD160 CD19 CD200R1
CD69 CD80 CD86 CDC50A CDH6 CDK20 CEP72 CFAP107 CFAP157 CFAP46 CFB CHAF1A CHD5 CHRNA6 CHRNG CHST11 CHST5 CIMAP1D CIMIP5 CITED1 CLASRP CLEC19A CLK2 CLNK CLPTM1
CMTM2 COBL COBLL1 COG7 COL11A2 COL18A1 CORIN CPTP CSTL1 CTXND1 CXCL16 CXorf58 CYP27B1 DAP3 DAZL DCTPP1 DDX50 DEGS2 DGKI DHX9 DLEC1 DLK1 DNAAF9 DNASE2 DNLZ
DOK7 DPPA3 DRC1 DSG1 DTNB EDN3 EEF1AKMT4 EEIG1 EFCAB3 EFHC2 EFNA5 EGR3 EIF3CL EIPR1 ELANE ELK1 EMC8 EMX2 ENPP6 ENTPD7 EPB41L5 EPHA5 EPS15 ERCC4 EVI2A
EXOSC6 EZR F11 FABP9 FAM186A FAM199X FAM78B FAN1 FBXO45 FBXO46 FCGBP FCN3 FGD4 FPR2 FRK FSCN2 FSHR FSTL5 GAD2 GADL1 GALNT13 GALNT14 GAR1 GAREM1 GATA1
GDA GDNF GFRA3 GGA1 GGT6 GIP GIPC3 GJD3 GLIPR1 GLS2 GNAL GNL2 GPATCH8 GPHRB GPR150 GPRASP3 GRIK3 GRN GSTT2B GTF3A GZMM H3C13 H4C14 HAS1 HAUS5
HAUS6 HCST HDAC1 HDAC2 HERC4 HIF1A HLA-B HLA-DMB HLA-DQB1 HLF HOMER2 HPD HPS1 HS3ST6 HSPB9 HSPH1 HTR4 HUS1B IFIT2 IGDCC3 IGFBP2 IGSF8 IL12RB2 IL32 IL40
INHA INSR INTS5 IPO5 IRX3 IRX4 ITGAL IZUMO1 JSRP1 KCNJ5 KCNK13 KCTD15 KIAA0586 KIF27 KIF5C KLC1 KLHL13 KLHL15 KLHL26 KLK15 KLK5 KPNA7 KRTAP13-4 KSR1 LAMB4
LAMP3 LANCL1 LASP1 LENG1 LGALS4 LIMS1 LOC122526780 LPA LRCH4 LRRC25 LRRTM2 LSM14A LTBP2 LYPD6B LYPLA2 LZTS1 MAGOHB MAMLD1 MAP1A MAP3K6 MARCHF9 MARCOL MARS1 MASTL MBD5
MBOAT4 MBTPS2 MCCC2 MCOLN3 MDM2 METRNL MFSD8 MGAT1 MICU3 MIER3 MIMS2 MLYCD MMP19 MMP24OS MNT MOB1B MOB3B MOGAT3 MOS MPZL1 MRLN MRPL55 MRPS5 MS4A15 MTA2
MTF1 MTFR1 MTM1 MVP MYO18A MYO5A NAA10 NAA60 NANOS1 NAV2 NDUFA12 NDUFS4 NECTIN3 NFATC3 NFIB NFKBID NIPAL4 NKAP NKX2-2 NNMT NOL9 NOTUM NR2C2 NRGN NSG2
NUFIP2 NUP210 NUPR1 NYX OCIAD1 OLR1 OR1C1 OR2A1 OR2A12 OR2A42 OR52P1 OS9 OSER1 OTUD6A OTULIN PABIR1 PABPC4 PANO1 PARP11 PARP6 PAWR PAX5 PAX7 PCCA PCDHA8
PCDHB10 PCDHGA12 PCDHGB7 PCSK9 PDE11A PDE6A PDGFA PDXP PDZRN3 PEDS1 PELI1 PEX19 PGGHG PHACTR3 PHC1 PHF13 PHKA2 PIAS1 PIGS PIGW PKNOX1 PLAAT4 PLEKHA6 PLEKHD1 PLGLB2
PLIN4 PLPPR5 PLXNB2 PNPLA7 POC1A POTEF PPARD PPFIBP2 PPP1R21 PPP1R3A PPP1R3E PPP1R9B PPP2R1A PPP2R5A PRDM1 PRDM6 PRDM7 PRKACA PRKD3 PRORP PRPS2 PRPSAP1 PRR36 PRRG4 PRSS51
PRTN3 PSMB5 PSORS1C2 PTGS2 PTPRB PTPRK PUM1 PUS7L QRFP QTRT1 RAB20 RAB31 RAB3IL1 RAB43 RAB8A RAC3 RALGAPA2 RAPSN RASAL2 RASGRF1 RBFOX2 RBM24 RBM44 RBM4B RDH12
REEP2 RFC1 RFWD3 RFX2 RGPD4 RGS7 RIDA RIF1 RIMBP2 RIPPLY2 RNF125 RNF130 RNF187 RNF39 RNMT RPL3L RPS6KB2 RPS6KC1 RRAD RUFY2 SCLY SCPPPQ1 SEC61G SEMA3C SEMA4D
SERPINB4 SERPINE1 SEZ6L SGCB SGK2 SGMS1 SH3BP4 SHOC2 SIDT1 SIGLEC7 SIX2 SIX4 SLC16A8 SLC19A2 SLC1A3 SLC22A17 SLC22A7 SLC25A41 SLC26A1 SLC28A2 SLC2A7 SLC35B2 SLC35D1 SLC35E2B SLC36A2
SLC38A1 SLC39A12 SLC50A1 SLC6A12 SLC7A9 SLITRK3 SLK SMC6 SMG7 SMIM24 SMOC1 SMYD1 SNIP1 SNTN SNX1 SNX14 SOCS1 SOST SOX8 SPATA22 SPHK1 SPHKAP SPMIP10 SPTBN5 SRCAP
SSMEM1 STAT2 STEAP2 STOX2 STX7 STYXL2 SUFU SULF1 SULT2B1 SUSD6 SYDE2 TARBP2 TBPL2 TBX10 TCL1A TDRD1 TDRD12 TEX30 TEX52 TGM1 TGM2 TLCD5 TLR2 TMED6 TMEFF1
TMEM106C TMEM145 TMEM164 TMEM184A TMEM187 TMEM196 TMEM229A TMEM242 TMEM86B TMIE TMIGD2 TPM3 TPPP2 TPRX1 TPTE TRA2B TRIM58 TRPM1 TRPM3 TSGA13 TSPAN1 TSPAN14 TSPAN19 TSTD2 TTC21B
TTC31 TTC9 TTLL13 TTLL6 TTPAL TUBGCP4 U2AF2 UCP3 UNG UNKL UPB1 UPP2 USO1 USP28 USP33 USP49 VPS13D VTN WDHD1 WDR44 WNT9B XPOT ZACN ZAP70 ZBTB16
ZC3HAV1L ZCCHC17 ZCCHC7 ZFP2 ZFP64 ZFP92 ZFPM1 ZIC4 ZMAT3 ZNF165 ZNF274 ZNF41 ZNF513 ZNF546 ZNF569 ZNF705A ZNF784 ZNF835 ZNF878 ZPBP
